Organism: Homo sapiens
Source: Harmonizome dataset Carcinogenome Chemical Perturbation Carcinogenicity Signatures
Set type: small molecule perturbation
Association: gene-small molecule perturbation associations by differential expression of gene following small molecule perturbation
Measurement: gene expression by L1000 assay

Increased expression (24):
STIMATE SESN1 BMP4 AGR2 MSRA NARS2 ALG8 OLFML2B ZNF589 POLD3 UVRAG RSF1 AAMDC THAP12 CGRRF1 CLNS1A RPS6KA4 MRPL48 TGDS EMSY GAB2 MRPL18 ARPC1A HLA-DMB

Decreased expression (31):
MSMO1, DNM1L, RNF167, NGRN, HAT1, PCCB, HACD3, YARS2, YME1L1, CLPX, CD320, TIPARP, NT5M, INTS14, MDFI, ACAA1, SLC39A1, CLSTN3, BASP1, NISCH, BORCS8, ARID4B, KDM3A, CDH15, ARL8B,
TNFRSF6B, ABI1, ZNF646, STXBP2, IDH2, ENTPD6

Gene list: CRCGN016_MCF10A.WT.HP_24H:D03
1-hydroxyphenazine 11.11 um perturbation at 24 h in MCF10A.WT.HP (Carcinogenome)
